Gene list: Bioinformatics Ovol Epithelial-Mesenchymal Programming GSE51975 1
Species: Homo sapiens
Database: Enrichr library RNAseq Automatic GEO Signatures Human
Study: GSE51975
Set type: genes differentially expressed between conditions of a GEO RNA-seq study

Up-regulated or higher (250):
PLEKHF2, LTF, CREBRF, CDK18, ERRFI1, BCL10, CNOT12, DUSP10, LSMEM1, AZGP1, ATG14, PLA2G12A, JUNB, HKDC1, FUT3, CDCP1, RALB, CFAP96, SLFN5, CARMIL1, MAL2, TBC1D22B, ITGAV, ATP13A2, MAB21L4,
IFI27, DDIT3, SKAP2, CPNE3, HLA-F, COL17A1, JUP, KIAA0319, CALB1, OCIAD2, SNX18, CXADR, SH3KBP1, MPC1, SPINT1, ATOSB, DDX60, INHBA, BTG1, THSD7A, PPL, CHST11, TREML2, MAP2, CCL24,
FAAH2, NAT2, MTUS1, RP11-465B22.3, GLIPR1, CDK17, TSC22D3, HLA-B, THEMIS2, HLA-J, NCOA3, EPHB2, KRT16P6, TNFRSF19, VPS37B, CRYBG1, TMEM144, CST6, HHLA1, HS3ST1, SPINK1, ATG9B, NPC2, PRSS3P2, IL1RN,
CEBPB, PTK7, LPCAT2, GSN, FOXO3, AFDN, CTAGE4, GPNMB, USP38, S100A16, SLC2A3, DSP, BCL9L, AL513523.2, TACSTD2, SERPINF2, RAB6A, SACK1A, LANCL3, RPS6KA2, DNAJB9, MYH16, MARCHF9, PPP1R3B, VEZT,
C6orf132, KLF3, DSG2, DOP1B, STC1, TNFSF10, IRF6, KLHL28, PPP2R5B, LGMN, C6orf15, TUBAL3, PRSS1, FAM25G, LAMB3, DIP2B, MREG, C2orf15, S100A14, FAP, ITGA2, MINDY1, TMEM14B, FAXDC2, TMEM125,
SLC44A4, WARS1, CCDC69, BCAR3, PAX8, PATJ, IL1RAPL1, TMEM102, CPEB4, CLIP4, IFFO2, HLA-A, LGALSL, ZSCAN12P1, RRAGC, DEFB103B, PTK2B, LRP10, PATL2, IL32, ERO1A, AL109923.1, SAMD12, AL513523.1, HOOK1,
ARHGEF3, MAP4K4, AKR1B10, SLC9A7, KCNK1, INPP4B, LAMC2, TBC1D7, LAMTOR3, CLIP1, RP11-385D13.1, F11R, COX6CP13, ZBED2, CSRP3, DEFB103A, FBXW10B, HSH2D, LRATD2, DTX4, KDF1, PTPRR, SNX9, CFLAR, TRIB1,
ENPP5, FGD6, CXCL16, MTHFR, ATXN1, ANOS1, IRF9, B3GNT3, GALNT6, DDIT4L, PINK1, GLTP, CTSS, SMS, DOK7, FNBP1L, PRSS2, GABARAPL1, PMAIP1, PLEK2, ZNF165, CARD6, NHSL3, ZFP36L1, RPS6KA1,
CGN, RASSF10, IFITM1, C5orf46, DSE, ASAH1, CDA, CPEB2, CCR3, XXBAC-BPG181B23.6, MMD, KDM7A, HLA-C, OSTF1, GRHL3, ARHGEF35, MAOB, TGFBR2, GPR87, FBXO32, PER1, FURIN, GJB5, CHMP4A, LRRK1,
KLK6, ODAPH, SLC44A3-AS1, YPEL2, CRCT1, FAM47E-STBD1, LTA, NUAK1, RTKN, ACOXL, KLC4, KRT18, B3GNT5, BTC, TPTEP1, EVI5, GNL1, MMP14, CSF1R, SERPINI1, PLEKHG3, CLDN7, RHOD, CCDC186, MYO6

Down-regulated or lower (250):
DYRK3, RNF144B, LMF2, EML4, APLP1, CENPM, DCAKD, NLE1, LZTS1, PLPPR3, VTN, MMP24OS, LMNB2, USP49, FMC1, PLCE1, LRP8, PSTPIP2, LPAR1, TSPAN4, CCDC88A, AMPH, C10orf90, ZNF107, AXL,
SIX2, ECHDC2, SKP2, ATOH8, FOSL2, ZBED1, SMAD9, DPYD, HAS3, LYPD6B, ZNF347, FRMD3, PARP1, ENOX1, BCL2L1, HSPA12A, HGFAC, SLC38A4, PIDD1, CRABP2, CNFN, POLD1, RBM24, WDR62, PTPRS,
LHFPL4, RGS7, GSTM3, PRMT1, ARHGAP33, DGCR5, PNMA8A, PLXNA1, ENG, TMEM158, DIRAS1, SCLY, MEIS3, F2R, TOR4A, TROAP, LRRC15, SIRPA, TMEM138, CCDC136, GMPR, GGT5, SELENBP1, EVI2A, TNPO2,
STOM, SDC2, IGFBPL1, DPY19L2P3, SNRNP70, UBE2SP1, PAXX, LY6K, SMARCD3, HCFC1, SLC35G1, CAD, NBPF8, ARL13B, SYNGR1, CCDC74B, CNKSR3, ARHGAP35, AZU1, NINJ2, CALM3, CLCN4, DZIP1L, AMH, WFIKKN1,
NAT16, COPZ2, RP11-420K14.2, PIMREG, RP11-298A10.1, LOXL2, SMAD6, MARCHF3, FZD7, SLC47A1, G6PD, CDCA7L, CENPV, EVA1A, UCP2, IRX1, HMG20B, FMOD, LIPE, EXOSC2, SCP2, CYP26B1, GNRH2, RFLNB, NRG1,
ODF2, NXN, FBXO9, RP11-551L14.8, TEN1-CDK3, CEP152, RPH3AL, TECPR1, MPP4, SEMA3D, SIGLEC10, ZNF580, TMEM97, CERK, GRIN3B, PRKCE, MGAT5B, BMP8B, EID2B, NCS1, CACNG7, AK5, ARHGEF6, ADSL, RP11-424C20.2,
CHST14, KCNAB2, OSR1, SMIM11B, RAB11FIP3, RFLNA, LDLRAD3, SCUBE2, QSOX2, MATN2, ATP1A3, APIP, LYPD6, SDK1, GNAI1, ASRGL1, MTCL1, GCFC2, CPSF4, KYAT1, COL11A2, TOR3A, SAE1, LRRC8C, RTN4RL2,
EEF1A2, AJM1, APMAP, PCSK6, LINC02693, SEPTIN1, DUSP9, CDCA7, OTULINL, NSUN6, ERCC1, ANKRD34A, PALM, SEC14L6, HECW1, LRP3, CRAT, DCLK2, TMSB15B, TRIM13, TRABD2A, IGFBP2, AASS, ZNF736, RUVBL2,
NUCB2, SOCS3, PFAS, ZIC2, PAPSS2, TIPIN, ATAT1, FLNC, KIRREL3, PKDCC, NAA16, WDR35, GALNT18, ASB1, BMP4, SUSD2, SLC25A6, PPM1E, GATA2, IFT122, PBX1, COLGALT2, THAP12P8, SH2D1B, VAX2,
ADAMTS8, IPCEF1, IRF2BP1, GLI2, RIPPLY1, CPT1A, SLC1A7, FOXF2, OSR2, ZNRF1, MDGA1, DAB2, AC007040.11, NPAS1, ZC3HC1, GOLGA8B, PSPC1, DNAJC6, RTL8B, WT1, CCDC74A, ZBTB18, HELLS, TBC1D4, DZIP1
